Folic acid_LoVo
Homo sapiens, Harmonizome dataset Tahoe Therapeutics Tahoe 100M Perturbation Atlas

Folic acid perturbation in LoVo cell line (Tahoe Therapeutics)

Set type: drug perturbation
Association: gene-drug perturbation associations by differential expression of gene following drug perturbation
Measurement: gene expression by RNA-seq

Increased expression (100):
- FAT1 (FAT atypical cadherin 1)
- MYO1E (myosin IE)
- PDE4D (phosphodiesterase 4D)
- TXNRD1 (thioredoxin reductase 1)
- SPTBN1 (spectrin beta, non-erythrocytic 1)
- PTPRG (protein tyrosine phosphatase receptor type G)
- PKP2 (plakophilin 2)
- GAPDH (glyceraldehyde-3-phosphate dehydrogenase)
- SLC7A11 (solute carrier family 7 member 11)
- IMMP2L (inner mitochondrial membrane peptidase subunit 2)
- EEF1A1 (eukaryotic translation elongation factor 1 alpha 1)
- PARD3B (par-3 family cell polarity regulator beta)
- TMTC2 (transmembrane O-mannosyltransferase targeting cadherins 2)
- EXT1 (exostosin glycosyltransferase 1)
- SLC12A2 (solute carrier family 12 member 2)
- PRELID2 (PRELI domain containing 2)
- SLCO1B3 (solute carrier organic anion transporter family member 1B3)
- TNFRSF21 (TNF receptor superfamily member 21)
- RPL3 (ribosomal protein L3)
- CCSER1 (coiled-coil serine rich protein 1)
- EEF2 (eukaryotic translation elongation factor 2)
- CEMIP (cell migration inducing hyaluronidase 1)
- RIMKLB (ribosomal modification protein rimK like family member B)
- WWC1 (WW and C2 domain containing 1)
- ITGA2 (integrin subunit alpha 2)
- PCBP2 (poly(rC) binding protein 2)
- PPFIBP1 (PPFIB scaffold protein 1)
- VCL (vinculin)
- ARHGAP26 (Rho GTPase activating protein 26)
- LPP (LIM domain containing preferred translocation partner in lipoma)
- SLCO1B3-SLCO1B7 (SLCO1B3-SLCO1B7 readthrough)
- ASPH (aspartate beta-hydroxylase)
- ATXN1 (ataxin 1)
- WWOX (WW domain containing oxidoreductase)
- FOXP1 (forkhead box P1)
- RNF145 (ring finger protein 145)
- LRBA (LPS responsive beige-like anchor protein)
- NEDD4L (NEDD4 like E3 ubiquitin protein ligase)
- ARL15 (ARF like GTPase 15)
- DUSP4 (dual specificity phosphatase 4)
- ATP2B1 (ATPase plasma membrane Ca2+ transporting 1)
- SAMD5 (sterile alpha motif domain containing 5)
- LMO7 (LIM domain 7)
- SFPQ (splicing factor proline and glutamine rich)
- ITPR2 (inositol 1,4,5-trisphosphate receptor type 2)
- ABHD17C (abhydrolase domain containing 17C, depalmitoylase)
- RNF43 (ring finger protein 43)
- VPS13C (vacuolar protein sorting 13 homolog C)
- PDZD8 (PDZ domain containing 8)
- TC2N (tandem C2 domains, nuclear)
- EPS8 (EGFR pathway substrate 8, signaling adaptor)
- SERINC5 (serine incorporator 5)
- DST (dystonin)
- EIF4G2 (eukaryotic translation initiation factor 4 gamma 2)
- SMYD3 (SET and MYND domain containing 3)
- RFX3 (regulatory factor X3)
- RNF213 (ring finger protein 213)
- EXOC4 (exocyst complex component 4)
- PPP3CA (protein phosphatase 3 catalytic subunit alpha)
- PRSS3 (serine protease 3)
- RPL13A (ribosomal protein L13a)
- EXOC6B (exocyst complex component 6B)
- HIVEP2 (HIVEP zinc finger 2)
- MYH9 (myosin heavy chain 9)
- ANK3 (ankyrin 3)
- ZSWIM6 (zinc finger SWIM-type containing 6)
- ARHGAP42 (Rho GTPase activating protein 42)
- LGALS12 (galectin 12)
- WNK1 (WNK lysine deficient protein kinase 1)
- CAPRIN2 (caprin family member 2)
- FBXL17 (F-box and leucine rich repeat protein 17)
- RAD51B (RAD51 paralog B)
- TMEM45B (transmembrane protein 45B)
- MUC13 (mucin 13, cell surface associated)
- PLEKHG1 (pleckstrin homology and RhoGEF domain containing G1)
- PHLPP1 (PH domain and leucine rich repeat protein phosphatase 1)
- TRIM2 (tripartite motif containing 2)
- NFKBIZ (NFKB inhibitor zeta)
- SH3RF2 (SH3 domain containing ring finger 2)
- SHB (SH2 domain containing adaptor protein B)
- SHROOM3 (shroom family member 3)
- HNRNPA1 (heterogeneous nuclear ribonucleoprotein A1)
- FHIT (fragile histidine triad diadenosine triphosphatase)
- LARGE1 (LARGE xylosyl- and glucuronyltransferase 1)
- RPL5 (ribosomal protein L5)
- MLLT3 (MLLT3 super elongation complex subunit)
- FOXO1 (forkhead box O1)
- GCNT3 (glucosaminyl (N-acetyl) transferase 3, mucin type)
- SIPA1L1 (signal induced proliferation associated 1 like 1)
- EFNB2 (ephrin B2)
- RPL21 (ribosomal protein L21)
- AKAP13 (A-kinase anchoring protein 13)
- MKI67 (marker of proliferation Ki-67)
- ANKRD11 (ankyrin repeat domain 11)
- SPON1 (spondin 1)
- NHSL1 (NHS like 1)
- MAST4 (microtubule associated serine/threonine kinase family member 4)
- UGT1A6 (UDP glucuronosyltransferase family 1 member A6)
- VPS13B (vacuolar protein sorting 13 homolog B)
- BCAS3 (BCAS3 microtubule associated cell migration factor)

Decreased expression (100):
- TPT1 (tumor protein, translationally-controlled 1)
- HSP90B1 (heat shock protein 90 beta family member 1)
- RPS6 (ribosomal protein S6)
- PTMA (prothymosin alpha)
- PABPC1 (poly(A) binding protein cytoplasmic 1)
- HSPA5 (heat shock protein family A (Hsp70) member 5)
- RPS8 (ribosomal protein S8)
- CEACAM5 (CEA cell adhesion molecule 5)
- RPL34 (ribosomal protein L34)
- CD55 (CD55 molecule (Cromer blood group))
- HLA-B (major histocompatibility complex, class I, B)
- GOLGA4 (golgin A4)
- RPL26 (ribosomal protein L26)
- RPL31 (ribosomal protein L31)
- RPLP0 (ribosomal protein lateral stalk subunit P0)
- KRT18 (keratin 18)
- RPS12 (ribosomal protein S12)
- RPS24 (ribosomal protein S24)
- RPL37A (ribosomal protein L37a)
- CALB1 (calbindin 1)
- RPLP1 (ribosomal protein lateral stalk subunit P1)
- RPL35A (ribosomal protein L35a)
- HSP90AA1 (heat shock protein 90 alpha family class A member 1)
- THSD4 (thrombospondin type 1 domain containing 4)
- RRBP1 (ribosome binding protein 1)
- CANX (calnexin)
- PDIA3 (protein disulfide isomerase family A member 3)
- F3 (coagulation factor III, tissue factor)
- S100A6 (S100 calcium binding protein A6)
- DSPP (dentin sialophosphoprotein)
- HSPD1 (heat shock protein family D (Hsp60) member 1)
- TMSB10 (thymosin beta 10)
- DSG2 (desmoglein 2)
- IFI6 (interferon alpha inducible protein 6)
- RPS27A (ribosomal protein S27a)
- RPS6KA5 (ribosomal protein S6 kinase A5)
- RPS25 (ribosomal protein S25)
- TSPAN8 (tetraspanin 8)
- GMDS (GDP-mannose 4,6-dehydratase)
- IL1RAPL1 (interleukin 1 receptor accessory protein like 1)
- PERP (p53 apoptosis effector related to PMP22)
- KRT19 (keratin 19)
- RPL37 (ribosomal protein L37)
- SERPINB5 (serpin family B member 5)
- RPS3 (ribosomal protein S3)
- HSP90AB1 (heat shock protein 90 alpha family class B member 1)
- RPL11 (ribosomal protein L11)
- ACTG1 (actin gamma 1)
- LRRFIP1 (LRR binding FLII interacting protein 1)
- LGR5 (leucine rich repeat containing G protein-coupled receptor 5)
- NPSR1 (neuropeptide S receptor 1)
- RABGEF1 (RAB guanine nucleotide exchange factor 1)
- LDHA (lactate dehydrogenase A)
- ZFP36L2 (ZFP36 like 2 zinc finger CCCH-type)
- CALU (calumenin)
- SEC31A (SEC31 homolog A, COPII component)
- RPL27A (ribosomal protein L27a)
- RACK1 (receptor for activated C kinase 1)
- RAB1A (RAB1A, member RAS oncogene family)
- RPS13 (ribosomal protein S13)
- TPM4 (tropomyosin 4)
- RPL9 (ribosomal protein L9)
- KLF5 (KLF transcription factor 5)
- LAMB3 (laminin subunit beta 3)
- HDLBP (high density lipoprotein binding protein)
- EPCAM (epithelial cell adhesion molecule)
- P4HA1 (prolyl 4-hydroxylase subunit alpha 1)
- CEACAM6 (CEA cell adhesion molecule 6)
- NAP1L1 (nucleosome assembly protein 1 like 1)
- RSL1D1 (ribosomal L1 domain containing 1)
- ESYT2 (extended synaptotagmin 2)
- ERO1A (endoplasmic reticulum oxidoreductase 1 alpha)
- GCC2 (GRIP and coiled-coil domain containing 2)
- MYH14 (myosin heavy chain 14)
- ANXA2 (annexin A2)
- AGR2 (anterior gradient 2, protein disulphide isomerase family member)
- AOPEP (aminopeptidase O (putative))
- DNAJA1 (DnaJ heat shock protein family (Hsp40) member A1)
- CD2AP (CD2 associated protein)
- CALM1 (calmodulin 1)
- RPL12 (ribosomal protein L12)
- RPS21 (ribosomal protein S21)
- PGK1 (phosphoglycerate kinase 1)
- EIF5B (eukaryotic translation initiation factor 5B)
- FERMT1 (FERM domain containing kindlin 1)
- S100A10 (S100 calcium binding protein A10)
- RPS14 (ribosomal protein S14)
- RBM25 (RNA binding motif protein 25)
- PARP14 (poly(ADP-ribose) polymerase family member 14)
- RPL36A (ribosomal protein L36a)
- INHBA (inhibin subunit beta A)
- MORF4L2 (mortality factor 4 like 2)
- BIRC6 (baculoviral IAP repeat containing 6)
- ISG15 (ISG15 ubiquitin like modifier)
- IQGAP1 (IQ motif containing GTPase activating protein 1)
- PTPRR (protein tyrosine phosphatase receptor type R)
- LAMA4 (laminin subunit alpha 4)
- GNAS (GNAS complex locus)
- RPL38 (ribosomal protein L38)
- SLK (STE20 like kinase)
